Gene set: NRL DEFICIENCY MOUSE GSE4051 CREEDSID GENE 263
Species: Mus musculus
Database: Enrichr library TF Perturbations Followed by Expression
Study: GSE4051
Set type: genes differentially expressed after knockdown, knockout, mutation or overexpression of the named gene
Resource: http://www.ncbi.nlm.nih.gov/geo/

Up-regulated or higher (184):
Wbp2, Cngb3, Rpl36, Arrdc3, Pink1, Elovl2, Gngt2, Six6, Wdr31, Adrb1, Higd2a, Capn7, Sphkap, Mims2, Epha8, Plekhb2, Wscd2, Ripply3, Mab21l1, P3h3, Hsd17b8, Otop3, Adcy2, Opn1sw, Pcbp1,
Pcp2, Tube1, Tstd2, Ube2g1, Syt9, Slc1a7, Rpl18a, Hspb6, Hsbp1l1, Kcne5, Nnat, Pnpla3, Usp10, Pnp, Fabp12, Smug1, Harbi1, Elovl4, Commd9, Gnb3, Sec23a, Uxt, Abhd14b, Pitpnm1, Lurap1l,
Htatsf1, Rem2, Tuft1, Me1, Lig1, Rasgef1b, Prdm8, Rpl28, Arl6ip6, Papolg, S100pbp, GULOP, Kctd9, Thsd7a, Rpl13a, Gdpd3, Rbm48, Ffar4, Smpdl3a, Snhg4, Ifrd1, Akap11, Acbd6, Mrps21, Rps19,
H3f3b, Pde6c, Polr2i, Socs3, Trhde, Irf2, Pcdh8, Dcaf10, Inhbb, Thap11, Jtb, Gatd1, Dusp6, Rtkn2, Rps10, Cplx1, Fam149a, Cul4a, Ube2q2, Snrpd1, Eps8, Lmo2, Ndufs6, Epha10, Lgalsl,
Ankrd33, Tmem132d, Svip, Ampd2, Snhg8, Rspo2, H1f2, Otx2, Macrod1, Fabp7, Smim13, Cited2, Glcci1, Slc25a33, Clk3, Rplp1, Zbtb18, Lrit2, Psenen, Serinc5, Rax, Rsl24d1, Romo1, Rplp2, H4c2,
Rbp4, Mtnr1a, Scg3, H2ac25, H2bc13, Txnip, Tasp1, Rpl8, Tvp23b, Abhd3, C2cd4b, Usp2, Pttg1ip, Smad4, Rtn4rl1, Bri3, Ndufa6, Slc49a4, Fam171b, Gga2, Snord104, Sptssa, Pank1, Crot, Septin4,
Fabp5, Slitrk6, Ndufv1, Il18, Trappc2l, Krt18, Cdk5rap1, Yod1, Nsmce4a, Cpsf1, Ackr4, Gnat2, Prickle2, Oaz1, Lrrc75a, Camk2b, H2bc4, Tfdp1, Prmt8, Gabarap, Moxd1, Dusp26, Rps26, Pard6b, Elob,
Polrmt, Eif1, Rps15, Abracl, Kcne2, Glyr1, Gnai3, Fhip2b, Alad

Down-regulated or lower (247):
Abca5, Adamts20, Adamts4, Adamts1, Adgrl3, Aff3, Akap12, Ap1s2, Ap2m1, Ap3s1, Apc, Arhgap21, Arhgap44, Armcx2, Ascl1, Asxl3, Auts2, B4galt1, Basp1, Bex1, Bnip3, Brms1l, Cacna1d, Cadm1, Cadps,
Cbln2, Cc2d2a, Ccdc126, Ccdc88a, Ccn1, Cd164, Cd200, Cdh11, Celf4, Celsr3, Cep19, Cers6, Chdh, Chodl, Cngb1, Col6a1, Crabp1, Cst3, Ctnna2, Ctnnd2, Ctr9, D2hgdh, Dach2, Dcaf13, Dclk1,
Defa5, Dennd4c, Diras2, Dnaja1, Dner, Dusp16, Dyrk2, E2f7, Rho, Ebpl, Egr1, Egr2, Egr3, Ehbp1, Elmod2, Eno1, Esyt2, Evi5, F2r, Fam98a, Fam98b, Fat1, Fat4, Fmnl2, Fnbp1l,
Fos, Fosb, Frmd4a, Fstl5, Ftx, Fus, Gad1, Gca, Gja1, Gje1, Gldc, Glra2, Gnb1, Gng3, Gngt1, Gpc2, Gprasp1, Gria2, Grm7, H19, Haus1, Hivep1, Hoxc8, Hprt1, Hunk,
Hycc1, Igip, Il1rapl1, Isl1, Itgb8, Jarid2, Kcnb1, Kcnc2, Kdm1b, Klhl4, Klhl7, Krt73, Lancl2, Nrl, Lekr1, Lhfpl6, Lin7a, Lpar4, Lratd2, Lrch2, Lrif1, Lrp4, Lrrfip1, Mab21l2, Man1c1,
Megf10, Meis2, Mgat5, Miat, Mical3, Mki67, Mlf1, Myo9a, Naf1, Nalf1, Ncapg2, Ndrg4, Ndufs2, Negr1, Neurog2, Nhlh2, Ninl, Nr2e3, Nr2f1, Nrbp2, Nsg2, Padi2, Pax7, Pcdh17, Pcdh7,
Pdc, Pde6b, Pdgfd, Perp, Pex7, Pgk1, Phldb2, Phlpp1, Phyhipl, Pigp, Pik3r3, Pla2g7, Plekha2, Plekha6, Plppr4, Pou4f1, Ppa2, Prkar2b, Prkca, Prkd1, Pkd2, Psat1, Psd2, Psmd14, Ptprd,
Ptprz1, Purg, Pxdn, Rai2, Ralyl, Raph1, Rbm20, Rbms1, Reck, Reep6, Ret, Rims1, Rnd3, Sag, Robo1, Rom1, Rorb, Rp1, Rpgr, Rpl31, Rs1, Runx1t1, Samd7, Scn3a, Scube3,
Sec23ip, Selenop, Sema4g, Sertad4, Sh3bgrl, Shisa2, Sipa1l3, Skida1, Slc27a2, Slc38a6, Slc6a1, Snhg14, Snord47, Snx10, Spata1, Srek1, St6gal2, Stard6, Sulf2, Synpr, Syt4, Tead1, Tfap2a, Tfap2b, Tfap2c,
Tlcd3b, Tlcd5, Tmem18, Tmem87a, Tmtc2, Trappc8, Tspan6, Tspyl4, Tubb2a, Tubb4a, Vldlr, Vopp1, Wdhd1, Wnk3, Wsb1, Xist, Ypel4, Zdhhc14, Zfc3h1, Zfhx3, Zfp57, Zgrf1
